Organism: Mus musculus
Source: PTMsigDB
Category: sites that change under a treatment, curated by PhosphoSitePlus

Proteins with sites that go up (9):
- Cacna1c (calcium channel, voltage-dependent, L type, alpha 1C subunit): S1927 up; PMID 17279627, 24218620, 27103070
- Gria1 (glutamate receptor, ionotropic, AMPA1 (alpha 1)): S863 up; PMID 12843287, 17880895, 18045915, 16436600
- Gsk3b (glycogen synthase kinase 3 beta): S9 up; PMID 11035810, 20299330
- Mapk1 (mitogen-activated protein kinase 1): T183 up; Y185 up; PMID 12297510, 15520010
- Mapk3 (mitogen-activated protein kinase 3): T203 up; Y205 up; PMID 12297510, 15520010
- O70468: S282 up
- Pde3b (phosphodiesterase 3B, cGMP-inhibited): S273 up; PMID 10454575, 17320989
- Pln (phospholamban): S16 up; T17 up; PMID 2544595, 10988285, 19278978
- Ryr2 (ryanodine receptor 2, cardiac): S2807 up; S2030 up; PMID 16407108, 15790957, 16483256

Signature: ISOPROTERENOL
